# 0225151-0000-6389

Organism: Homo sapiens
Source: Harmonizome dataset CMAP Signatures of Differentially Expressed Genes for Small Molecules
Set type: small molecule perturbation
Association: gene-small molecule associations by differential expression of gene following small molecule perturbation
Measurement: gene expression by microarray

Increased expression (100):
- CBFA2T2 (CBFA2/RUNX1 partner transcriptional co-repressor 2)
- C1RL (complement C1r subcomponent like)
- CCDC9 (coiled-coil domain containing 9)
- FNDC11 (fibronectin type III domain containing 11)
- MSX2 (msh homeobox 2)
- BCHE (butyrylcholinesterase)
- NCALD (neurocalcin delta)
- NDE1 (nudE neurodevelopment protein 1)
- SIRT3 (sirtuin 3)
- TBXA2R (thromboxane A2 receptor)
- TBL1Y (transducin beta like 1 Y-linked)
- PTK6 (protein tyrosine kinase 6)
- AGO4 (argonaute RISC component 4)
- TRIO (trio Rho guanine nucleotide exchange factor)
- PDE8B (phosphodiesterase 8B)
- GPC1 (glypican 1)
- MST1 (macrophage stimulating 1)
- SEMA5A (semaphorin 5A)
- PDLIM5 (PDZ and LIM domain 5)
- DBNDD1 (dysbindin domain containing 1)
- ESRRG (estrogen related receptor gamma)
- STX6 (syntaxin 6)
- GPRIN2 (G protein regulated inducer of neurite outgrowth 2)
- HEG1 (heart development protein with EGF like domains 1)
- DSC2 (desmocollin 2)
- PPP4R4 (protein phosphatase 4 regulatory subunit 4)
- DGCR8 (DGCR8 microprocessor complex subunit)
- SLC6A11 (solute carrier family 6 member 11)
- SPN (sialophorin)
- ITGB6 (integrin subunit beta 6)
- SFI1 (SFI1 centrin binding protein)
- GBP1 (guanylate binding protein 1)
- CDK10 (cyclin dependent kinase 10)
- CEP162 (centrosomal protein 162)
- COL9A3 (collagen type IX alpha 3 chain)
- MAP2 (microtubule associated protein 2)
- FAT4 (FAT atypical cadherin 4)
- PDPR (pyruvate dehydrogenase phosphatase regulatory subunit)
- SLC17A7 (solute carrier family 17 member 7)
- MAPK11 (mitogen-activated protein kinase 11)
- FUT6 (fucosyltransferase 6)
- PICALM (phosphatidylinositol binding clathrin assembly protein)
- WAS (WASP actin nucleation promoting factor)
- SLC7A1 (solute carrier family 7 member 1)
- HNRNPA3P1 (heterogeneous nuclear ribonucleoprotein A3 pseudogene 1)
- SEMA4C (semaphorin 4C)
- AAK1 (AP2 associated kinase 1)
- PDE10A (phosphodiesterase 10A)
- BRCA2 (BRCA2 DNA repair associated)
- NFKBIB (NFKB inhibitor beta)
- NR2E3 (nuclear receptor subfamily 2 group E member 3)
- FBXO21 (F-box protein 21)
- BNC1 (basonuclin zinc finger protein 1)
- PRKAR2B (protein kinase cAMP-dependent type II regulatory subunit beta)
- ABCB9 (ATP binding cassette subfamily B member 9)
- MTM1 (myotubularin 1)
- SORBS1 (sorbin and SH3 domain containing 1)
- PIM2 (Pim-2 proto-oncogene, serine/threonine kinase)
- LILRB2 (leukocyte immunoglobulin like receptor B2)
- LRRFIP1 (LRR binding FLII interacting protein 1)
- FABP6 (fatty acid binding protein 6)
- TLE1 (TLE family member 1, transcriptional corepressor)
- NF1 (neurofibromin 1)
- GRM3 (glutamate metabotropic receptor 3)
- KPNA5 (karyopherin subunit alpha 5)
- APOL6 (apolipoprotein L6)
- PPARD (peroxisome proliferator activated receptor delta)
- GABRB2 (gamma-aminobutyric acid type A receptor subunit beta2)
- KCNMA1 (potassium calcium-activated channel subfamily M alpha 1)
- RGS12 (regulator of G protein signaling 12)
- SPRR1A (small proline rich protein 1A)
- DNAH17 (dynein axonemal heavy chain 17)
- KRT6A (keratin 6A)
- LAMB4 (laminin subunit beta 4)
- PSG4 (pregnancy specific beta-1-glycoprotein 4)
- C1QTNF3 (C1q and TNF related 3)
- PIAS4 (protein inhibitor of activated STAT 4)
- DOP1B (DOP1 leucine zipper like protein B)
- CDC14A (cell division cycle 14A)
- TLK1 (tousled like kinase 1)
- ARHGAP33 (Rho GTPase activating protein 33)
- SLC7A11 (solute carrier family 7 member 11)
- CNNM4 (cyclin and CBS domain divalent metal cation transport mediator 4)
- AURKA (aurora kinase A)
- PDE4B (phosphodiesterase 4B)
- ARHGEF2 (Rho/Rac guanine nucleotide exchange factor 2)
- TNFRSF25 (TNF receptor superfamily member 25)
- SUGP1 (SURP and G-patch domain containing 1)
- CD33 (CD33 molecule)
- ELN (elastin)
- SFRP4 (secreted frizzled related protein 4)
- THRAP3 (thyroid hormone receptor associated protein 3)
- LPCAT4 (lysophosphatidylcholine acyltransferase 4)
- ZNF500 (zinc finger protein 500)
- HSF2 (heat shock transcription factor 2)
- SIGLEC8 (sialic acid binding Ig like lectin 8)
- GK (glycerol kinase)
- MAGOH2P (mago homolog 2, pseudogene)
- FOXJ3 (forkhead box J3)
- MMP14 (matrix metallopeptidase 14)

Decreased expression (100):
SLC6A13 ODAD2 ZNF385D KHDC1L IQSEC2 REC8 PRELID3A HYAL3 TDRD12 PDE5A LOC100294391 TBC1D2 TNFSF4 RAB3IL1 OR12D2 TMEM212 LRRC37BP1 PPEF1 CSRNP3 NUDT18 FES STAT4 ALOX15B BCAS1 RPL23AP53
PLA2G3 IL22 LIME1 GNG7 IMPG2 WDR25 SULT1B1 ETV7 MORN1 TSNAXIP1 NPHP1 MLXIPL DUSP2 RND1 ZNF606 TNFSF18 TIAM2 ASPN F13B DOK2 SCUBE3 PDK4 AHSP RIC3 HLX
HOXB3 WDR33 FHL3 AADAC ZNF362 MRPL41 CAMK4 DDN NTNG1 BEGAIN SMAD5-AS1 UPK3B LSP1 CYP7B1 VNN1 FAM110B NTN3 PRAMEF10 HIVEP3 NDNF CRMP1 PARM1 CIDEB CRYGC PREX2
PIK3R5 RAPGEFL1 PGP TRMT9B ACKR5 PCDHB1 PLA2G1B RAB40AL DSC1 OR7C1 CBLIF ARRB1 CD247 STRN TOM1L2 RAB36 NR2E1 CACNA2D1 PGAM2 PRL NPY4R AFF4 RPRM ECM1 TLR5
